Organism: Homo sapiens
Source: Enrichr library HDSigDB Human 2021
Set type: gene signatures collected for Huntington's disease research
Resource: https://www.hdinhd.org/

Genes (89):
- ACBD7 (acyl-CoA binding domain containing 7)
- AGT (angiotensinogen)
- AKAP7 (A-kinase anchoring protein 7)
- ALDOC (aldolase, fructose-bisphosphate C)
- ALS2 (alsin Rho guanine nucleotide exchange factor ALS2)
- AP3B2 (adaptor related protein complex 3 subunit beta 2)
- AQP3 (aquaporin 3 (Gill blood group))
- ARL15 (ARF like GTPase 15)
- ASCC3 (activating signal cointegrator 1 complex subunit 3)
- ATG10 (autophagy related 10)
- ATP5PO (ATP synthase peripheral stalk subunit OSCP)
- ATP6V1H (ATPase H+ transporting V1 subunit H)
- BMERB1 (bMERB domain containing 1)
- CAPZB (capping actin protein of muscle Z-line subunit beta)
- CCT8 (chaperonin containing TCP1 subunit 8)
- CD44 (CD44 molecule (IN blood group))
- CLEC2D (C-type lectin domain family 2 member D)
- COPRS (coordinator of PRMT5 and differentiation stimulator)
- CRK (CRK proto-oncogene, adaptor protein)
- CXCL12 (C-X-C motif chemokine ligand 12)
- DMWD (DM1 locus, WD repeat containing)
- DUSP6 (dual specificity phosphatase 6)
- ELFN1 (extracellular leucine rich repeat and fibronectin type III domain containing 1)
- EPHA7 (EPH receptor A7)
- GABRA2 (gamma-aminobutyric acid type A receptor subunit alpha2)
- GABRA3 (gamma-aminobutyric acid type A receptor subunit alpha3)
- GFM2 (GTP dependent ribosome recycling factor mitochondrial GFM2)
- GID4 (GID complex subunit 4 homolog)
- GPX4 (glutathione peroxidase 4)
- GRB10 (growth factor receptor bound protein 10)
- GYG1 (glycogenin 1)
- HNRNPH2 (heterogeneous nuclear ribonucleoprotein H2)
- IRF2BP1 (interferon regulatory factor 2 binding protein 1)
- KCND3 (potassium voltage-gated channel subfamily D member 3)
- KCNIP2 (potassium voltage-gated channel interacting protein 2)
- KCNIP4 (potassium voltage-gated channel interacting protein 4)
- LARP4B (La ribonucleoprotein 4B)
- LRRN1 (leucine rich repeat neuronal 1)
- LSM4 (LSM4 homolog, U6 small nuclear RNA and mRNA degradation associated)
- MCF2 (MCF.2 cell line derived transforming sequence)
- MICAL2 (microtubule associated monooxygenase, calponin and LIM domain containing 2)
- MICU2 (mitochondrial calcium uptake 2)
- MYLK (myosin light chain kinase)
- NCK2 (NCK adaptor protein 2)
- NR2F6 (nuclear receptor subfamily 2 group F member 6)
- OGFOD3 (2-oxoglutarate and iron dependent oxygenase domain containing 3)
- OGFRL1 (opioid growth factor receptor like 1)
- OTUD6B (OTU deubiquitinase 6B)
- PAM (peptidylglycine alpha-amidating monooxygenase)
- PAPOLG (poly(A) polymerase gamma)
- PAX6 (paired box 6)
- PCDH8 (protocadherin 8)
- PCYOX1 (prenylcysteine oxidase 1)
- PDE7A (phosphodiesterase 7A)
- POT1 (protection of telomeres 1)
- PRKCG (protein kinase C gamma)
- PSAT1 (phosphoserine aminotransferase 1)
- PTK2B (protein tyrosine kinase 2 beta)
- PYGO2 (pygopus family PHD finger 2)
- RAD1 (RAD1 checkpoint DNA exonuclease)
- RAP1B (RAP1B, member of RAS oncogene family)
- RAP1BL (RAP1B like (pseudogene))
- RBX1 (ring-box 1)
- RCOR1 (REST corepressor 1)
- RFT1 (RFT1 glycolipid translocator homolog)
- RPS6KA6 (ribosomal protein S6 kinase A6)
- SEC22B (SEC22 homolog B, vesicle trafficking protein)
- SELENOW (selenoprotein W)
- SEPTIN10 (septin 10)
- SLC17A7 (solute carrier family 17 member 7)
- SLC25A4 (solute carrier family 25 member 4)
- SLC8A2 (solute carrier family 8 member A2)
- SLK (STE20 like kinase)
- SMARCA1 (SNF2 related chromatin remodeling ATPase 1)
- SOWAHA (sosondowah ankyrin repeat domain family member A)
- TBC1D32 (TBC1 domain family member 32)
- TBC1D9 (TBC1 domain family member 9)
- TBK1 (TANK binding kinase 1)
- TC2N (tandem C2 domains, nuclear)
- TIAM1 (TIAM Rac1 associated GEF 1)
- TMCC2 (transmembrane and coiled-coil domain family 2)
- TP53INP2 (tumor protein p53 inducible nuclear protein 2)
- TSG101 (tumor susceptibility 101)
- UBE2R2 (ubiquitin conjugating enzyme E2 R2)
- UBR7 (ubiquitin protein ligase E3 component n-recognin 7)
- UGGT1 (UDP-glucose glycoprotein glucosyltransferase 1)
- UNC79 (unc-79 subunit of NALCN channel complex)
- URB1 (URB1 ribosome biogenesis factor)
- VCAN (versican)

Set: Genes Down-Regulated In Mbnl2 Binding Sites In Hippocampus From Myotonic Dystrophy 1 Patients Vs Healthy Controls GSE68890
Study: GSE68890
